Experiment: ESRRG DEFICIENCY MOUSE GSE8199 CREEDSID GENE 665 UP
Species: Mus musculus (genes given as human orthologs)
Database: ChEA3 benchmark signatures
Content: genes that go up after a single transcription factor is knocked out, knocked down or overexpressed (GEO study)

Genes (297):
RPL7 QDPR NDUFB10 LIMD1 TBX20 RPS28 TSC22D3 HACD1 FAM120A RHEB KPNA2 PTGFRN COL3A1 EMCN MDK RBBP7 COPB2 MORF4L2 MDH2 CCNG1 OXCT1 PPP1R3C RPS27A MPC2 GNG10
EEF1A1 DBI ANKRD1 YWHAE SNX17 MYOZ2 RPS4X DEK SKP1 SARNP SMPX KLHL41 SEPTIN7 TOMM20 AKAP12 ATP5F1B H2AZ1 FUNDC2 FAM81A CALM1 MEST FTH1 NDUFA1 RBM7 TMEM70
SNRNP27 QRICH1 SEC23A NACA ATP5PO RBBP4 HSPA8 MSRB3 RPL39 GASK1B NDRG4 SEM1 COX7A1 MYL1 POSTN LUM FSTL1 YWHAQ LAMP2 MYLK3 CMPK1 CANX BEX1 SSR3 RPS2
SOX4 COL6A2 GYG1 NPM1 CFL2 TMSB10 PFDN1 MATR3 SNRPE CPE PKIG ATP5IF1 FHOD3 HSPA9 TUBA1A MPC1 LAMTOR1 CSTF2T TRIM63 NDUFA13 ZFP36L1 PLAGL1 ACAT1 SERINC3 H1-0
YBX3 NME2 ACTR3 GRSF1 PRKACA CCNI RAB5A RHOA PSMD6 EIF4A2 RPL22 PPP1CB PHLDB2 RPS20 SLAIN2 DNAJC15 BRK1 CNN3 BRI3 RPS13 SFR1 SWI5 MLF1 MARCKS RPL38
RPL34 RPL9 RPS24 RPL22L1 PSMB4 ITM2A CSRP2 ATP5MC3 SH3BGR TUBB2B NMRK2 TPI1 NTAN1 MYL12A DYNC1I2 VAPA RPS15A RPL32 NUTF2 CLIC4 RPL15 TNNT2 GJA1 HSPB6 H3-3B
ACTA1 PPP1CA SPTSSA NPPA CALU CTSL SERBP1 NDUFB5 ATP5MK CIAO2A F2R FKBP9 PPP2R1A SRSF5 GOT1 CRIP1 VCL RPL36A S100A1 ANXA5 CNN1 VIM ERO1A DHRS7C TIMM44
TUBA1B HEY2 ATP5PF RPL8 CETN3 EID1 VBP1 HMGCS1 EEF1B2 EMP1 FABP5 MYADM ATP5PB KLHL13 DPT MYL7 VDAC3 TMEM176B MDH1 TGM2 HADHB LSM4 COX20 SERPINH1 THBS4
DYNLRB1 GSN UBE2D3 NDUFA5 IVNS1ABP RAB1A RPL13A PCBP1 CDH2 SRL HIF1A DLAT TCEAL8 PPP2CA LGALS1 FGL2 BTG1 PDLIM5 RPL14 FHL2 SUMO1 CDK2AP1 HNRNPK CDC123 TMSB4X
DENND5A RAN LBR CD164 RPS11 GDI2 UQCRH CTPS1 KLHL9 TRIM47 IFITM2 CTNNA1 CYB5A PDLIM3 FERMT2 RPS19 HSP90B1 HMGB1 PPIA FHL1 COL5A2 CKB PPA2 CYCS RPL35
SERINC1 TPT1 MFF VPS35 RPL10 HNRNPH2 EIF4G2 AKR1A1 CCT7 UQCRB EIF1 EIF5A CASQ1 COX5A CBX3 CHSY1 PGK1 NDUFB6 CORIN DSTN EHD4 COX6C OAT COXFA4 PPP1R14C
PERP ANTXR2 ACTB ACTA2 HNRNPAB HMGN1 RPS12 CDH11 ABRACL NAA20 MT2A SORBS2 CST3 NDUFA12 CALR PAM16 HNRNPH1 CISD1 IGFBP5 HARS1 RHOQ MYH6
